LJP006 HME1 24H-HG-6-64-01-3.33
Homo sapiens, Enrichr library LINCS L1000 Chem Pert

Set type: genes differentially expressed after treatment with a drug or compound
Resource: https://clue.io/

Up-regulated or higher (71):
ACKR3, ALDH3A2, ASAH1, ASNS, ASS1, ATF4, BLVRB, BNIP3L, BTG1, CBS, CD58, CD9, CEACAM6, CFD, DDIT3, EIF4B, FAXDC2, FOXO4, FTH1, GAS1, GBP2, GCLC, GLRX, GNPDA1, GPNMB,
GRN, HMOX1, IFRD1, IGFBP2, IL15, KLF4, MAGEA3, MAGEA6, MAOA, MEF2C, MXI1, N4BP2L1, NDRG1, NEAT1, NFIL3, NUPR1, PCK2, PDCD4, PHGDH, PLEKHA5, PRUNE2, PSPH, PTGER4, RGS2, S100A4,
SCNN1A, SGCE, SH3BGRL, SIDT2, SMIM7, SNHG32, SQSTM1, ST3GAL5, STAB1, SULT1A1, TMT1A, TPP1, TRAF5, TRIB3, TSC22D3, VAT1, VEGFA, VNN1, WT1, YPEL5, ZMIZ1

Down-regulated or lower (87):
ALDH1A3, ARHGAP29, BIRC5, CCNA2, CCND1, CCNF, CD93, CDC25A, CDC42, CDK1, CENPU, CSE1L, CXCL8, DKK1, DLC1, DNAJC9, ENO1, ENPP2, EZH2, FABP5, FEN1, FN1, FOSL1, G0S2, GINS2,
GPX7, H2AX, HACD3, IER3, IL1B, ILF2, INHBA, ITGA6, JPT1, KIF20A, LTF, MAP4K4, MARCKSL1, MCM10, MCM7, MELK, MKI67, MYCBP, NCAPG2, NME1, NUP85, ODC1, PBK, PCLAF, PLAU,
PLK1, POLE2, PPIF, PRSS23, PSMD1, PTMA, RANBP1, RPS11, RRM2, S100A10, SERPINA1, SERPINB2, SERPINE1, SH3BGRL3, SMAD3, SNRPB, SOX9, SPC25, SRM, STEAP1, STMN1, TAGLN2, TF, TGM2, THBS1,
TM4SF1, TOP2A, TPX2, TUBB, TUBB2A, TUBB3, TUBB4B, UBE2C, UBE2S, USP13, WNT5A, ZWINT
